# PRDX6

Organism: Homo sapiens
Source: Harmonizome dataset CM4AI KOLF21J CRISPRi Gene Perturbation Atlas
Set type: gene perturbation
Association: gene-gene perturbation associations by differential expression of gene A following perturbation of gene B
Measurement: gene expression by RNA-seq

peroxiredoxin 6. The protein encoded by this gene is a member of the thiol-specific antioxidant protein family. This protein is a bifunctional enzyme with two distinct active sites. It is involved in redox regulation of the cell; it can reduce H(2)O(2) and short chain organic, fatty acid, and phospholipid hydroperoxides. It may play a role in the regulation of phospholipid turnover as well as in protection against oxidative injury. [provided by RefSeq, Jul 2008] (NCBI Entrez Gene Database, 9588)

Increased expression (233):
PSMF1, GAGE10, QNG1, C3orf80, CALCA, USB1, MAB21L1, ZNF428, KCNN4, C7orf57, OPN3, ZACN, SLC5A1, PRR15L, NPR3, NRROS, SLC39A5, OLFM4, OXER1, GPR179, ANXA8, OR56B1, MT1A, NANOS3, PNPLA1,
PCDH12, SPEM1, CPNE8-AS1, B4GALNT1, VSIR, CTSS, DCTN6, PRX, C3AR1, FOXA2, TNNI1, CAPNS1, DDN, PCDHGB3, EPPIN, TEX13B, H3-5, TMEM176A, SERPINA11, ADGRE3, SELP, SLC26A9, FGD2, VPS26C, TNFSF15,
PDZD9, BMP3, HBB, COL15A1, TRIM42, ACVRL1, COXFA4L2, SLC28A2, OR2I1, REL, DIRAS2, DNAAF6, ZNF713, H2AC1, PDE7B, HTD2, GJB3, ADAT3, RTP1, WBP1L, MYOC, SH3TC1, MIP, GDF10, WDR64,
TFEC, MSX2, LIX1, ASB9, MIS18BP1, GDF7, CLEC6A, VCX3A, PGA4, HNRNPCL1, ATP4B, SBSN, EXOC3L1, OR51B5, SMLR1, CCER1, FAM153A, ACR, GPR4, TSSK4, UPK3A, NELL2, FGF21, MAPRE2, PTTG2,
ATP13A5, IL31RA, VSX2, EDAR, NXPE1, CLDN9, MAP1LC3C, MCHR2, PCDHA7, SLC6A7, PIP4K2A, AQP8, ANKRD60, CYP1A1, KLF1, CBX8, EMP3, ODF1, WNT7A, SERPINA6, KCNA6, NOG, ANKRD62, CYBB, CPD,
GP1BB, KRT3, NACA2, ACOX2, EREG, CLEC9A, VWA3B, VWA7, LRRC24, PLD6, PRSS38, GPR62, PSG3, PSG9, PSG8, MOS, CSF1R, FAIM2, HACE1, ZC3H12D, THBD, PLA1A, KLK11, PROK1, SST,
ZNF843, KLK9, FSHR, CTXN2, GPR150, LOC102724877, OR56B4, TWIST1, ITPKA, OR6J1, GTF2A1, ANGPTL3, BTBD19, DMRTC1, IL23R, C4BPA, OSTF1, SERPINC1, BPIFC, DBX2, WDFY4, TPH1, C9orf57, KIAA1755, IFNK,
ZC2HC1B, PITX3, OR6B1, RBP4, CARD6, GABRR3, PRB2, NAP1L5, BRDT, ZNF521, PHTF2, TUBE1, TSBP1, DLG2, AKR1C2, LYL1, ZNF565, WDR5B, ITGA11, TSHZ1, QTRT1, MNX1, ZNF701, MTIF3, COL28A1,
DTX1, UBN1, WWP2, PRPS2, BRAP, REPIN1, SIRT4, B4GALT6, MAFK, ACBD3, ASXL3, ZBTB20, PRRG3, C16orf86, SARNP, CNTN4, SLC35A3, CYB5A, NQO2, PLGRKT, PTPRO, N4BP2, LSM3, DIP2C, PEX19,
TMEM43, STON2, LAT2, FLNC, NME6, TRAF7, DCAF12L1, SPOCK3

Decreased expression (114):
- PRDX6 (peroxiredoxin 6)
- IFI16 (interferon gamma inducible protein 16)
- MITF (melanocyte inducing transcription factor)
- IL34 (interleukin 34)
- CST1 (cystatin SN)
- SHC3 (SHC adaptor protein 3)
- MLANA (melan-A)
- CCDC196 (coiled-coil domain containing 196)
- CIART (circadian associated repressor of transcription)
- NPIPB7 (nuclear pore complex interacting protein family member B7)
- ZNF135 (zinc finger protein 135)
- ARAF (A-Raf proto-oncogene, serine/threonine kinase)
- HNRNPDL (heterogeneous nuclear ribonucleoprotein D like)
- SYVN1 (synoviolin 1)
- GTF2B (general transcription factor IIB)
- SRRD (SRR1 domain containing)
- RTL8C (retrotransposon Gag like 8C)
- SLF1 (SMC5/6 complex localization factor 1)
- PSENEN (presenilin enhancer, gamma-secretase subunit)
- CRYGS (crystallin gamma S)
- OXLD1 (oxidoreductase like domain containing 1)
- ZNF414 (zinc finger protein 414)
- CRELD1 (CRELD disulfide isomerase 1)
- PCDHGA5 (protocadherin gamma subfamily A, 5)
- MMAA (metabolism of cobalamin associated A)
- BLOC1S1 (biogenesis of lysosomal organelles complex 1 subunit 1)
- LRRC56 (leucine rich repeat containing 56)
- DNAAF8 (dynein axonemal assembly factor 8)
- MFAP4 (microfibril associated protein 4)
- TAFA3 (TAFA chemokine like family member 3)
- GATA6 (GATA binding protein 6)
- SIM2 (SIM bHLH transcription factor 2)
- MOGAT3 (monoacylglycerol O-acyltransferase 3)
- RFX6 (regulatory factor X6)
- CRYGN (crystallin gamma N)
- LGSN (lengsin, lens protein with glutamine synthetase domain)
- CLEC19A (C-type lectin domain containing 19A)
- CCNB3 (cyclin B3)
- HTR3E (5-hydroxytryptamine receptor 3E)
- DDX43 (DEAD-box helicase 43)
- APOBEC3H (apolipoprotein B mRNA editing enzyme catalytic subunit 3H)
- JAML (junction adhesion molecule like)
- HLX (H2.0 like homeobox)
- ENPP6 (ectonucleotide pyrophosphatase/phosphodiesterase 6)
- IZUMO3 (IZUMO family member 3)
- OR52A5 (olfactory receptor family 52 subfamily A member 5)
- CXCL13 (C-X-C motif chemokine ligand 13)
- LRRC8C-DT (LRRC8C divergent transcript)
- NKPD1 (NTPase KAP family P-loop domain containing 1)
- PIH1D2 (PIH1 domain containing 2)
- MAMDC4 (MAM domain containing 4)
- PLA2G2C (phospholipase A2 group IIC)
- PADI4 (peptidyl arginine deiminase 4)
- LY6G5C (lymphocyte antigen 6 family member G5C)
- SRRM4 (serine/arginine repetitive matrix 4)
- GREB1L (GREB1 like retinoic acid receptor coactivator)
- GP1BA (glycoprotein Ib platelet subunit alpha)
- ZMYND15 (zinc finger MYND-type containing 15)
- FITM1 (fat storage inducing transmembrane protein 1)
- NMBR (neuromedin B receptor)
- SPATA9 (spermatogenesis associated 9)
- DHX8 (DEAH-box helicase 8)
- CFLAR (CASP8 and FADD like apoptosis regulator)
- GNRH1 (gonadotropin releasing hormone 1)
- EIF4A1 (eukaryotic translation initiation factor 4A1)
- AKAP13 (A-kinase anchoring protein 13)
- KIAA1958 (KIAA1958)
- MAD2L2 (mitotic arrest deficient 2 like 2)
- FAM216A (family with sequence similarity 216 member A)
- CHD5 (chromodomain helicase DNA binding protein 5)
- BARX1 (BARX homeobox 1)
- SNRPC (small nuclear ribonucleoprotein polypeptide C)
- LDHB (lactate dehydrogenase B)
- CAPRIN2 (caprin family member 2)
- RAB43 (RAB43, member RAS oncogene family)
- RRS1 (regulator of ribosome synthesis 1)
- TENM4 (teneurin transmembrane protein 4)
- MMP19 (matrix metallopeptidase 19)
- KCNRG (potassium channel regulator)
- DIO1 (iodothyronine deiodinase 1)
- LRRC4 (leucine rich repeat containing 4)
- DDX10 (DEAD-box helicase 10)
- MAPK10 (mitogen-activated protein kinase 10)
- TM2D2 (TM2 domain containing 2)
- CARD19 (caspase recruitment domain family member 19)
- NAP1L1 (nucleosome assembly protein 1 like 1)
- INTS11 (integrator complex subunit 11)
- POMT1 (protein O-mannosyltransferase 1)
- LRRC8D (leucine rich repeat containing 8 VRAC subunit D)
- SH2B3 (SH2B adaptor protein 3)
- AFMID (arylformamidase)
- SOX15 (SRY-box transcription factor 15)
- PDE8A (phosphodiesterase 8A)
- DPH5 (diphthamide biosynthesis 5)
- PIGO (phosphatidylinositol glycan anchor biosynthesis class O)
- PTK7 (protein tyrosine kinase 7 (inactive))
- NDUFV1 (NADH:ubiquinone oxidoreductase core subunit V1)
- COQ7 (coenzyme Q7, hydroxylase)
- SWT1 (SWT1 RNA endoribonuclease homolog)
- AZU1 (azurocidin 1)
- EHMT2 (euchromatic histone lysine methyltransferase 2)
- SASS6 (SAS-6 centriolar assembly protein)
- LTV1 (LTV1 ribosome biogenesis factor)
- TRIM54 (tripartite motif containing 54)
- SNRNP27 (small nuclear ribonucleoprotein U4/U6.U5 subunit 27)
- TMEM175 (transmembrane protein 175)
- INHBA (inhibin subunit beta A)
- NDUFS4 (NADH:ubiquinone oxidoreductase subunit S4)
- ENPP3 (ectonucleotide pyrophosphatase/phosphodiesterase 3)
- DLAT (dihydrolipoamide S-acetyltransferase)
- PLEKHD1 (pleckstrin homology and coiled-coil domain containing D1)
- KIF23 (kinesin family member 23)
- CRMP1 (collapsin response mediator protein 1)
- TPRG1 (tumor protein p63 regulated 1)
